Organism: Homo sapiens
Source: Harmonizome dataset NIBR DRUG-seq U2OS MoA Box Gene Expression Profiles
Set type: drug perturbation
Association: gene-drug perturbation associations by differential expression of gene following drug perturbation
Measurement: gene expression by RNA-seq

Increased expression (2):
- APRT (adenine phosphoribosyltransferase)
- COX5B (cytochrome c oxidase subunit 5B)

Gene set: AB-50-OH27_0.01uM
Dose=0.01uM, methyl 2-[(1R,2S,4S,7E,10R,12R,13R,14E,16R)-2,12-dihydroxy-4-[(2S,3R,4E,6E,8E)-3-methoxy-4,8-dimethyl-9-(2-methyl-1,3-oxazol-4-yl)nona-4,6,8-trien-2-yl]-1,13-dimethyl-6-oxo-5,17-dioxabicyclo[14.1.0]heptadeca-7,14-dien-10-yl]acetate, tubulin antagonist targeting TUBB (Novartis, 101408705)
Link: https://pubchem.ncbi.nlm.nih.gov/compound/101408705
